Organism: Homo sapiens
Source: Harmonizome dataset CM4AI KOLF21J CRISPRi Gene Perturbation Atlas
Set type: gene perturbation
Association: gene-gene perturbation associations by differential expression of gene A following perturbation of gene B
Measurement: gene expression by RNA-seq

Increased expression (216):
SCNN1B, DKK2, LCNL1, SLC6A3, OR4D2, PSORS1C2, NHLRC4, GCKR, TLR3, TMEM40, LACTB2, CD8A, STARD6, NPFFR1, FCMR, TPPP, LVRN, KCNJ9, WNT2, GJA5, MSX1, ANKRD55, DNASE1L2, SPAM1, CTRC,
FBXL8, PVRIG, FPR3, GUCA1C, PIGF, FAM90A26, MLLT11, RP1L1, GPR55, MUC6, GAA, TM4SF4, CELA1, F2, GTPBP4, LONRF2, SPINK14, TRPC5OS, LGALS2, MYO1A, HLA-DPA1, PSCA, RGPD3, OR2B6, TCHH,
ZNF185, SSMEM1, SLC30A2, CIITA, ALPK2, SP7, TRIM73, GYS2, CSNK2A2IP, CCN5, PMIS2, DOP1A, CFAP65, GET3, PHF24, GBP3, VN1R2, CATSPERT, CCDC198, CBLIF, LOC114841035, FAM240A, SERTM2, CIBAR2, MEIOSIN,
TERB2, NFILZ, GARIN1A, DUSP29, DUSP8, C20orf202, IQCF1, SH3TC1, OVOL3, C1orf162, DNASE2B, MSANTD5, CCR6, RAB15, VIT, OASL, CFAP45, CLDN22, RDH8, LY6K, HTR3C, ATP6V1G3, HNF1A, GPR85, LRRC72,
GINS1, MS4A13, REG3G, LDHC, COX6A2, FNDC8, PCDHGB2, SIGLEC15, TP53AIP1, LYZ, APOD, PENK, PRTN3, MAGEF1, DYTN, KRT17, CA5A, TSPAN32, OR13A1, MOBP, OR4D10, LGALS12, GFRAL, GAGE10, HIPK2,
SPINK9, ADAM7, FAM209A, WDR46, C22orf42, CRHR1, CYP1A1, NOX1, MUC13, GLOD5, CYSLTR1, OR9A4, SLC36A3, CATIP, FBXO47, ASTL, SLC25A33, ACKR2, PADI6, ZNF300, ZNF831, ANGPTL3, SEMG1, NLRP9, NLRP8,
CACNG3, BEX4, LKAAEAR1, MRGPRX3, VMO1, KIAA1755, EVPL, CYP7A1, FOXS1, SPNS3, CXorf58, PRRX1, POU4F1, FITM1, ZNF534, RNF224, APOL1, CSNK2A3, TMEM86A, PIK3R6, NAT16, GAS2L2, SDHA, BIN2, CHAF1A,
OPTN, TSBP1, DOK1, DORIP1, CD82, IER3IP1, LINC02798, SLC35F3, PPP1R3A, PRKCD, C2CD2L, PCBP2, RAD51C, ARNT, ZNF469, IRF8, ARHGAP15, MED13L, UBE2D1, PYGM, PRRX2, RBM11, MEIS3, ZNF235, SLC24A3,
ATAT1, ACAA2, CDCA7L, NFKB1, PACSIN1, DNA2, NTN1, ENDOD1, SUSD6, C19orf33, C17orf58, MRPS18B, FOXO3B, MFAP3L, THSD4, CORO2B

Decreased expression (102):
- SERPINE1 (serpin family E member 1)
- CTSO (cathepsin O)
- SP140 (SP140 nuclear body protein)
- MTCL1 (microtubule crosslinking factor 1)
- RASL11A (RAS like family 11 member A)
- GPR157 (G protein-coupled receptor 157)
- DAGLA (diacylglycerol lipase alpha)
- SPDYE21 (speedy/RINGO cell cycle regulator family member E21)
- RPS21-DT (RPS21 divergent transcript)
- SLC46A1 (solute carrier family 46 member 1)
- MOCS2 (molybdenum cofactor synthesis 2)
- SCGN (secretagogin, EF-hand calcium binding protein)
- PDE6B (phosphodiesterase 6B)
- KLHL35 (kelch like family member 35)
- TM4SF1 (transmembrane 4 L six family member 1)
- PRB3 (proline rich protein BstNI subfamily 3)
- PZP (PZP alpha-2-macroglobulin like)
- NPSR1 (neuropeptide S receptor 1)
- ASB16 (ankyrin repeat and SOCS box containing 16)
- C11orf87 (chromosome 11 open reading frame 87)
- PTGER3 (prostaglandin E receptor 3)
- ERC1 (ELKS/RAB6-interacting/CAST family member 1)
- CLEC14A (C-type lectin domain containing 14A)
- EFHB (EF-hand domain family member B)
- PIK3C3 (phosphatidylinositol 3-kinase catalytic subunit type 3)
- MISP3 (MISP family member 3)
- PCDHGA9 (protocadherin gamma subfamily A, 9)
- YPEL4 (yippee like 4)
- CNNM4 (cyclin and CBS domain divalent metal cation transport mediator 4)
- SLC2A3 (solute carrier family 2 member 3)
- PIRT (phosphoinositide interacting regulator of transient receptor potential channels)
- TMEM43 (transmembrane protein 43)
- IDS (iduronate 2-sulfatase)
- SPATA31H1 (SPATA31 subfamily H member 1)
- ATP2B3 (ATPase plasma membrane Ca2+ transporting 3)
- TLR5 (toll like receptor 5)
- NHLRC1 (NHL repeat containing E3 ubiquitin protein ligase 1)
- C3orf80 (chromosome 3 open reading frame 80)
- AXDND1 (axonemal dynein light chain domain containing 1)
- PEX12 (peroxisomal biogenesis factor 12)
- FAM240C (family with sequence similarity 240 member C)
- APOH (apolipoprotein H)
- KRI1 (KRI1 homolog)
- LTB4R2 (leukotriene B4 receptor 2)
- PRH2 (proline rich protein HaeIII subfamily 2)
- S100Z (S100 calcium binding protein Z)
- MRLN (myoregulin)
- CALB2 (calbindin 2)
- SOSTDC1 (sclerostin domain containing 1)
- DOC2B (double C2 domain beta)
- UBXN10 (UBX domain protein 10)
- LPA (lipoprotein(a))
- ETNPPL (ethanolamine-phosphate phospho-lyase)
- KCNA7 (potassium voltage-gated channel subfamily A member 7)
- CLCNKA (chloride voltage-gated channel Ka)
- SCUBE3 (signal peptide, CUB domain and EGF like domain containing 3)
- GNE (glucosamine (UDP-N-acetyl)-2-epimerase/N-acetylmannosamine kinase)
- DIP2B (DIP2 acetate--CoA ligase B (putative))
- ADD3 (adducin 3)
- PDE4C (phosphodiesterase 4C)
- TMEM102 (transmembrane protein 102)
- ZNF597 (zinc finger protein 597)
- NR1D1 (nuclear receptor subfamily 1 group D member 1)
- SLC16A2 (solute carrier family 16 member 2)
- RFX3 (regulatory factor X3)
- CSNK1G2 (casein kinase 1 gamma 2)
- LARS1 (leucyl-tRNA synthetase 1)
- CEP295 (centrosomal protein 295)
- SLU7 (spliceosome associated SLU7)
- SMARCA2 (SWI/SNF related BAF chromatin remodeling complex subunit ATPase 2)
- STUM (stum, mechanosensory transduction mediator homolog)
- PINX1 (PIN2 (TERF1) interacting telomerase inhibitor 1)
- HAP1 (huntingtin associated protein 1)
- ATP6V0C (ATPase H+ transporting V0 subunit c)
- SIAH1 (siah E3 ubiquitin protein ligase 1)
- CAPZA1 (capping actin protein of muscle Z-line subunit alpha 1)
- APOLTP (apolipoprotein lipid transfer particle homolog)
- DCLK3 (doublecortin like kinase 3)
- ADAM15 (ADAM metallopeptidase domain 15)
- OR2A7 (olfactory receptor family 2 subfamily A member 7)
- C10orf90 (chromosome 10 open reading frame 90)
- WDR93 (WD repeat domain 93)
- TMX2 (thioredoxin related transmembrane protein 2)
- SYS1 (SYS1 golgi trafficking protein)
- NCOA4 (nuclear receptor coactivator 4)
- PLA2G15 (phospholipase A2 group XV)
- HPSE (heparanase)
- S1PR1 (sphingosine-1-phosphate receptor 1)
- GPC5 (glypican 5)
- DCLK1 (doublecortin like kinase 1)
- MECR (mitochondrial trans-2-enoyl-CoA reductase)
- RIMS3 (regulating synaptic membrane exocytosis 3)
- SLC10A1 (solute carrier family 10 member 1)
- PP2D1 (protein phosphatase 2C like domain containing 1)
- PPP2R2A (protein phosphatase 2 regulatory subunit Balpha)
- KIAA0513 (KIAA0513)
- AK7 (adenylate kinase 7)
- INPP5J (inositol polyphosphate-5-phosphatase J)
- PPME1 (protein phosphatase methylesterase 1)
- MSMO1 (methylsterol monooxygenase 1)
- CLCN1 (chloride voltage-gated channel 1)
- ACSL3 (acyl-CoA synthetase long chain family member 3)

Set: IFIH1
interferon induced with helicase C domain 1. DEAD box proteins, characterized by the conserved motif Asp-Glu-Ala-Asp (DEAD), are putative RNA helicases. They are implicated in a number of cellular processes involving alteration of RNA secondary structure such as translation initiation, nuclear and mitochondrial splicing, and ribosome and spliceosome assembly. Based on their distribution patterns, some members of this family are believed to be involved in embryogenesis, spermatogenesis, and cellular growth and division. This gene encodes a DEAD box protein that is upregulated in response to treatment with beta-interferon and a protein kinase C-activating compound, mezerein. Irreversible reprogramming of melanomas can be achieved by treatment with both these agents; treatment with either agent alone only achieves reversible differentiation. Genetic variation in this gene is associated with diabetes mellitus insulin-dependent type 19. [provided by RefSeq, Jul 2012] (NCBI Entrez Gene Database, 64135)
